Gene list: LJP006 LNCAP 24H-A443654-1.11
Species: Homo sapiens
Database: Enrichr library LINCS L1000 Chem Pert
Set type: genes differentially expressed after treatment with a drug or compound
Resource: https://clue.io/

Up-regulated or higher (130):
BHLHE41, IDS, UFM1, NRCAM, FGFR4, CTSB, SERPINA1, RB1CC1, NCOA2, FOXJ3, ADAMTS5, IGFBP3, RAP2C, FTH1, PLEKHF2, VAMP1, RND3, ARHGEF7, CREBBP, CCNL2, FOSL2, WT1, BEX4, CHERP, KHDC4,
MEF2C, SPRED2, GRN, ITGA7, TPP1, ABAT, KLK5, RBM15, QPCT, SERPINB2, MMP1, SLC5A3, IRS2, SCRN1, ID4, POLR1D, GOLGA8A, SCG5, GABARAPL1, GAB2, GOLGA8H, LST1, ELF4, SPINK1, PEG10,
RGCC, SLC7A8, DEFA4, CCND2, ZNF432, SLC38A2, TRPS1, CFB, RSRP1, IGFBP5, FAM110B, ITGAM, TRIM22, MAFB, YTHDF1, COL4A5, FBN2, SLC30A1, IRS1, SAMD4A, LGALS8, PLXNB2, TMPRSS3, MIR22HG, GPNMB,
CSNK1D, GADD45A, PER2, CLC, RUNX3, AREG, S100A9, SLC7A7, DMPK, GSDME, FAXDC2, IGF2BP2, IER5, ZNF91, DKK3, LGALS3, NID1, SPON1, CYBB, QPRT, ENO2, YPEL5, RBBP6, XIST, TGFBI,
CASP1, CDC50B, TNFRSF11B, AKAP17A, TRIP6, CD44, KAT6B, SPARC, SSPN, BRD4, HIC2, AP3S1, CDKN1A, TMT1A, JMJD6, H2BC5, PTN, RAB38, AKAP8L, DNAJC6, RSL1D1, PAK1, MXRA5, ZBED2, WEE1,
AMOTL2, UBE3B, TENT5A, CD74, OBSL1

Down-regulated or lower (132):
ABLIM1, ACKR1, ACLY, ADAMTS1, ADGRG6, AK1, AKR1B10, ALCAM, ALDH3A2, AQP1, AQP3, ARPC1B, ASNS, ATP1B1, BCHE, BIRC5, CASP7, CCNA2, CCNB2, CD69, CDC20, CDK1, CDKN3, CEBPA, CETN3,
CIB1, CPM, CSRP1, CXCL14, CYB5A, DBI, DLD, DMBT1, DNAJC10, EIF4EBP1, EIF5A, ENO1, ETS2, ETV1, EZH2, F2RL1, FABP5, FOLH1, FXYD3, GALE, GALNT7, GINS2, GRSF1, GSTA4, GTF2A2,
HOMER2, HOXC6, HPGD, HSPA8, HSPB1, IARS1, IARS2, IDH2, IGFBP4, IMPA2, JPT1, KRT19, LBR, LIMCH1, LSM4, MAB21L2, MAGEA3, MALL, MAMLD1, MBP, ME2, MPC2, MTHFD2, MYCBP, MYH11,
NFIB, NIBAN1, NIT2, NKX3-1, NQO1, ODC1, PAICS, PCLAF, PFKP, PHGDH, PHYH, PIP, PLA2G2A, PLAC8, PNP, PPIB, PRC1, PRDX4, PSAT1, PSIP1, PSMG1, PSPH, PTGDS, PYCR1, RANBP1,
RFK, RHOB, RRM2, RUVBL1, SNAP25, SORD, SPINT2, STAMBP, STEAP1, STK39, SYT1, TARP, TCIM, TESC, TFF3, TFPI, TM4SF1, TMSB15A, TOMM34, TOP2A, TSPAN13, TSPAN8, TSPO, TUBB4B, TXN,
TYRP1, UAP1, UBE2C, UGT2B28, VRK1, XPOT, ZDHHC6
